Gene list: CPC004 A375 6H-dorsomorphin dihydrochloride-10.0
Species: Homo sapiens
Database: Enrichr library LINCS L1000 Chem Pert
Set type: genes differentially expressed after treatment with a drug or compound
Resource: https://clue.io/

Up-regulated or higher (148):
FRZB, ZNF512B, KCND3, ADCY2, NR2E3, RECK, OGFRL1, CASKIN2, EHD2, ATP6V1E1, EDEM3, BNC2, CNOT1, ERG, PAX4, IGHM, DLGAP2, NR0B1, ADH5, AKR1B1, CCNC, SYNRG, ITGB4, UBE2C, ASRGL1,
STXBP1, ASB4, DCAF11, IFT81, ATXN2L, CDC14B, CCND3, DDIT4, DYNC1LI2, AP2S1, CDK16, MIA2, EPS8L2, HSPG2, CALD1, CDK5R1, PTMA, DDB2, HAVCR1, NPM1, WASHC3, ADRA2C, LHCGR, GMFB, CACNA1I,
BAP1, OR1D2, DDX28, NOP14-AS1, ITCH, MGRN1, IPO7, DECR2, MIIP, CAPG, CEP68, GTSE1, DTNA, COPS8, ALOX5AP, NABP1, ANKRA2, ATP2B2, CHML, ACAA2, DRD1, CLIP1, KLHL26, EMG1, CMPK1,
NR0B2, EBF2, LYPLA1, STUM, LAMB4, ELAVL2, NEU2, HUS1, ASAP2, CBFA2T2, HLF, RAB2A, NRG1, IDUA, BTBD3, ZNF821, GABRA3, ARL4A, PGGT1B, ANP32A, ALPK1, THAP1, CEP76, PGRMC1, ANXA11,
HLTF, ITGA2B, IFNA10, C5, DKK3, POLE2, BMP3, WSB1, ENC1, CCL25, PROM1, CCHCR1, ENPP1, CAPZA2, TMEM63A, ACD, CALY, GAPDH, ATP5F1D, IGFBP1, KCND2, KAT8, CLU, ADCK2, C2CD2L,
TBC1D1, CDH3, UBAP2L, COPS7B, OGT, OR7A5, ARSD, CH25H, NRF1, NPR2, FOXC2, LOC220594, HUNK, CALHM2, UBQLN2, KIR3DL1, C6orf47, PTPRC, CARMIL1, ENDOU, BCKDHB, APOE, TM4SF1

Down-regulated or lower (98):
PRR5, HTR3A, CLPP, CHD4, ATXN7L1, IL1B, COL5A1, ZNF787, CLEC7A, AK2, EGR4, EGFR, ZSCAN2, MAMLD1, AKR1C1, ADAMTS2, OXSM, HROB, ADCY2, CIB2, HCN2, CDC42, ELAVL1, BABAM2, SNHG20,
ABCF2, PSME2, SNTB2, ADO, DUSP1, DUSP4, EBP, COX5A, CLN3, TFDP1, RUVBL1, DYNC2LI1, GCAT, ZNF586, CHM, FAM50A, RAD9A, ARF1, APEH, ZSCAN18, DDR1, MELK, GAP43, LYRM1, AGFG1,
FERMT2, BCAT1, ACOT7, BIRC3, GADD45A, BSDC1, HSPH1, CHIC2, HFE, PSMB10, FANCI, ACHE, NPEPL1, TSPAN3, HOXA10, CD33, ATP6V1D, SEC61A2, SESN1, HNRNPH2, APPBP2, PUM2, NRAS, ETFB, CAPZB,
PPP1R17, CDH6, PSMA7, ATP2C1, PCM1, TCF20, TBC1D31, ANO10, FLOT1, OSGIN1, H2AC8, PGRMC1, AICDA, CES2, ABHD2, GYG2, ZNHIT3, AMOT, GRIN1, VPS28, AGK, AMBN, IPO13
